Organism: Rattus norvegicus
Source: Enrichr library DrugMatrix
Set type: genes differentially expressed in rat or human cells and tissues after a compound
Resource: https://ntp.niehs.nih.gov/drugmatrix/

Up-regulated or higher (288):
Pigu, Rarres2, Ctsl, Decr1, Wfdc2, Nedd4l, Ube2g2, Farsb, Pon2, Pgam1, Babam2, Dnaja2, Lage3, Serping1, F5, Rpl18, Mrps33, Rrbp1, Popdc2, Cdc50a, Dapk1, Fmo1, Itih4, Sdf2l1, C17h6orf62-ps1,
Stat3, Sert1, Plbd2, Map2k5, Rad23b, Glul, Pabir1, Acaa2, Atp5mc3, Glyatl2, Apcs, Msrb1, Hadh, Acyp1, Psme1, Tmed7, Uqcc2, Rbp1, Alb, Psmd3, RGD1561181, Tardbp, Smad5, Pck1, Apoa5,
Spp2, Ndufb8, Rps6, Mrpl16, Degs1, Wdr12, C1qa, Hsd3b7, Cpt1a, Eci3, Enpp2, Tat, Gsta3, Atp6v1h, Apoa2, Ftcd, Eif2s2, Yipf1, Mtch2, Smim14, Ndufa5, Sult1e1, G6pc1, Tmem256, Dpyd,
Fetub, Rps17, Adi1, Gemin6, Tacr1, Sc5d, Anapc11, Manf, Atp6v0b, Usp5, Nifk, Calm2, Lmbrd1, G0s2, Asgr1, Adora3, Dsp, Phb2, Ssna1, Baat, Nr1i2, Atp6v1c1, Eif3g, Emc3, Selenof,
Gsr, Cstb, Trap1, Stt3b, Serpina3n, Rps19, Eif4a1, Mrps16, Apoa1, Ttc1, Esd, Hao2, Adra2b, Rps10, Pnpla2, Mbl1, Mrps24, Mgst1, Lamp1, Jagn1, Mrpl9, Mat2b, Rnase4, Cdv3l1, Clk4,
Rps20, Rnd2, Capn15, Mmp2, Pah, Stmp1, Churc1, Atp5mc1, Azgp1, Usp18, Nob1, Cops9, Hnrnpm, Hsd17b2, Ppcs, Rps3a, Pecr, Npc2, Ndfip1, Immt, Psmb7, Rbm39, Isca2, Ciapin1, Zfand6,
Ndufs7, Polg2, Tmem205, Tmem50a, Cox7a2l, Cmbl, Cdo1, Pold4, Btf3, Slc25a33, Marchf6, Pfkfb1, Sephs2, Hadhb, Lrp11, Nit2, Ndufb11, RGD1563521, Tfam, Txn1, Mrpl32, Ran, Mpc1, Itpa, Cd63,
UGT1A6, Spcs3, Dnajb9, Rab5if, Mdh2, Rdh16, Ltap1, Cd302, Cox14, Gchfr, Uba2, Mat1a, Mrps7, Bri3, Eef1b2, Akap4, Lyplal1, Cert1, Fth1, Mrpl17, Retreg1, Sar1b, Sdhd, Sec23b, Akr1c14,
Pnrc2, Vmp1, Pxmp4, Cyp3a18, Eif2s1, Pole4, Vps29, Gadd45gip1, Ppp1cb, Papss2, Gnpnat1, Ivns1abp, Hacl1, Pbld1, Fmo5, Lrp1, Cela1, Abcb11, Gdi2, Nr0b2, Psma6, Sfr1, Kat2b, Serpina3c, Hdip1,
Ahcy, Hexa, Tars1, Tns1, Nipsnap1, Tbca, Pfdn1, Uqcrc2, Mgat3, Cmpk1, Rpsa, Lamtor2, Mcee, Ei24, Cfap20, Tmem223, Clp1, Bnip3l, Ccs, Ranbp9, Ammecr1l, Mrps23, Mrps35, Vdac3, Mtss1,
Grhpr, Nlgn2, Icam1, Ddx1, C18h18orf32, Sorbs1, Gnmt, Hspa8, Gc, Pxmp2, Urah, Yipf5, Etf1, Nudt4, Bcap31, C2, Apoc1, Ibsp, Grpel1, C5h1orf50, LOC679725, Pfdn5, Rpl6, Plau, Bzw1,
Nptxr, Tmem14c, Scn4a, Inmt, Timm10, Sqor, Rcl1, Ldha, Dgat2, Sds, Acadm, Slc37a4, Nsun2

Down-regulated or lower (312):
Aadat Abcc6 Acaa1b Acadl Acads Acly Acox2 Acp2 Acsl1 Acsl3 Acss2 Adh1c Adipor2 Adtrp Agpat2 Agt Aif1 Akr1a1 Akr1d1 Amfr Ankrd13c Aox1 Apoe Arap1 Arf5
Arhgef19 As3mt Asic3 Atp13a1 Atp1b1 Atp5f1c Atp5f1d Atp5mc2 Atp5po Avpr1a Bckdhb Bkgd Bsg Btg2 C1qb C3 C4bpa C4bpb C5l1 C9 Ca3 Calm3 Canx Carhsp1 Cavin3
Cd14 Cd74 Cdh1 Cebpa Ces1c CES5 Cfi Chchd3 Chka Cisd1 Cisd3 Clpx Clu Comt Copb2 Copz1 Cp Cpb2 Cpn1 Crot Csrp1 Cth Ctsc Cyb5a Cyp1a2
Cyp2a2 Cyp2c22 Cyp2c6 Cyp2f4 Cyp4f6 Cyp7a1 Dab2ip Dcxr Ddc Dhrs1 Dio1 Dnajc12 Uox Dnpep Dpp4 Dpys Dynll2 Ebp Echs1 Ehhadh Enpp3 Ephx1 Etfb Ethe1 F10
Faap24 Fabp1 Fabp7 Fads1 Fads2 Fah Fahd2a Fam120a Fasn Fbp1 Fbxw5 Fdft1 Fgb Furin Gamt Gck Gclc Ghdc Gk Gldc Gnb1 Gstm1 Gstt3 Gucy1b2 H1f0
Haao Hacd2 Hal Havcr1 Hhex Hmgcs1 Hnrnpk Hpn Hrg Hsd17b6 HSD3B Hspa5 Hspe1 Ifngr1 Il1rap Insig2 Ip6k1 Itih3 Ivd Kank1 Katnbl1 Kcna2 Kdelr1 Kdelr2 Khk
Kynu Lamp2 Lcat Lcn2 Ldhal1 Litaf Lman1 LOC100125365 LOC498277 Lsr Ltbp4 Lypla2 Mal2 Manba Me1 Mfn2 Mgat4b Mif Mocs1 Mrfap1 Mrpl11 Mrps5 Msmo1 Mst1 Mtarc1
Mtarc2 Mvd Mvk Myd88 Myh9 Napa Ncl-ps1 Ndufa3 Ndufb10 Ndufb5 Ndufb7 Ninj1 Nomo1 Nos2 Notch2 Nr1h4 Nrep Nsdhl Nudt16l1 Oaf Optn Orm1 Os9 Osgin1 Otc
P4hb Pacc1 Park7 Parp16 Pdia3 Pdia4 Pemt Pgap6 Pgk1 Pgrmc1 Pgrmc2 Phlda3 Pigr Pitpnb Pkdcc Pkig Plg Plpp3 Pmpca Pmvk Pnrc1 Pon1 Ppp1r3c Prdx2 Prelid1
Prodh2 Prph Psma1 Psmc1 Psmd2 Psmg1 Pttg1ip Rab29 Rab38 Rai14 Rbm25l1 Rbm8a Rcbtb2 Reep6 RGD1565157 Rpl10 Rpl12 Rpl29 Rpl32 Rpl39 Rps15 Rps8 Rrp7a RT1-Da S100b
Sdcbp Sec11a Sec22b Septin9 Serpina3m Serpind1 Shmt2 Sigmar1 Slc10a1 Slc19a2 Slc22a18 Slc25a10 Slc25a3 Slc27a2 Slc39a8 Slco2b1 Smpd1 Sod1 Sod2 Son Sparc Srd5a1 St3gal6 Stac3 Stap2
Sult1a1 SULT1C1 Sult2a1 Sumo3 Swi5 Tcp1 Tent2 Tfg Tfrc Tgm2 Tln2 Tm4sf4 Tmed9 Tmem150a Tmem176a Tmpo Tollip Tpt1 Tram1 Tsc22d1 Tsku Tst Ttn Tubb4b Txnip
Tyrobp Ube2b Ube2f Ubl4a Upb1 Vkorc1 Vps51 Vtn Wsb2 Xpo7 Zfp36 Zfp36l1

Gene set: Acyclovir-980 mg/kg in Saline-Rat-Liver-3d
